Set: 4EGI-1_HS-578T
Species: Homo sapiens
Database: Harmonizome dataset Tahoe Therapeutics Tahoe 100M Perturbation Atlas
Description: 4EGI-1 perturbation in HS-578T cell line (Tahoe Therapeutics)
Set type: drug perturbation
Association: gene-drug perturbation associations by differential expression of gene following drug perturbation
Measurement: gene expression by RNA-seq

Increased expression (100):
FN1 CXCL8 VEGFA PABPC1 NAV2 NKAIN3 ITGA2 HIVEP2 SPOCK1 FNDC3B PTK2 SPARC CD44 EEF2 TRIO RICTOR HSP90AB1 HMGA2 MYH9 PLSCR1 RASA2 B2M EDIL3 ECE1 SERPINE1
SOD2 ARRDC3 SMAD3 MAP4K4 UBC STAT1 LPP FMNL2 WWTR1 PLEC TNIP1 ZFAND3 SP100 SBF2 AKT3 DOCK5 PARP14 SVIL SFPQ NRP1 NOTCH2 FOSL1 ST3GAL1 VPS13B COPA
IMMP2L ZFPM2 CCNL1 SUPT3H YWHAQ ALCAM GNAI3 HSPA8 CSDE1 MLF1 COG5 PTBP2 AKAP9 GOLGA4 PITPNB GRB10 PPFIBP1 VMP1 MSN HIPK2 MAML2 ANKH DPYSL3 RPL3 ARFGEF1
KMT2E IL6ST ATP2B4 FAF1 ZNF148 DOCK7 MYO9B PICALM SHB NRIP1 ADAR OPTN PLEKHA4 MAP3K5 GFPT2 TMEM165 PCM1 HNRNPA1 AXL STK24 TNS1 MED13L RNF145 EIF2AK2 COL6A3

Decreased expression (100):
HSPA5, COL1A1, TIMP3, NDRG1, HSP90B1, PSD3, COL1A2, ADAMTS6, COL5A1, FBN1, MT2A, CANX, SLC5A3, IGFBP3, GAPDH, ERRFI1, TPT1, ASPH, CAVIN1, RPS8, GBE1, TMEM158, IER3, PFKFB4, ABI3BP,
SERPINE2, LOX, P4HA2, TPM4, RPL35A, RRBP1, F3, PDE4D, RPL37A, PRELID2, LOXL2, AHNAK, COL3A1, INHBA, PALLD, VCL, TGFBI, SQSTM1, FKBP10, HLA-B, TRPS1, PDLIM5, COL7A1, LMAN1, RPS3,
RPS25, EFNA5, UBR5, TMSB10, TMEM263, CADM1, NABP1, CALD1, PTGS2, RPL26, FBXL13, ACTG1, EIF4G3, ITPR2, RPL31, VDAC1, ARFGAP3, KCTD16, ZMYND8, VEPH1, IARS1, TTC3, NPAS2, SPDYA, RPS24,
FTL, RPS27A, RPL30, GNAS, RPL9, PDE3A, SCD, FSTL1, COL5A2, RTN3, DPYSL2, DDR2, PTMA, CALU, CAP1, GARS1, INTS6, OXR1, RPL28, GLIS3, PTPRF, RBPMS, SLC8A1, INSIG1, KDM3A
